BRD-K12244279_-666_A375_6.0_h_10.0_um
Homo sapiens, Harmonizome dataset LINCS L1000 CMAP Signatures of Differentially Expressed Genes for Small Molecules

Set type: small molecule perturbation
Association: gene-small molecule associations by differential expression of gene following small molecule perturbation
Measurement: gene expression by L1000 assay

Increased expression (13):
- ID4 (inhibitor of DNA binding 4)
- PEG3 (paternally expressed 3)
- ERBB3 (erb-b2 receptor tyrosine kinase 3)
- JAK1 (Janus kinase 1)
- ERBB2 (erb-b2 receptor tyrosine kinase 2)
- PEX11A (peroxisomal biogenesis factor 11 alpha)
- KIF20A (kinesin family member 20A)
- OLFM4 (olfactomedin 4)
- TCTA (T cell leukemia translocation altered)
- BRD8 (bromodomain containing 8)
- ADD3 (adducin 3)
- DNAJB2 (DnaJ heat shock protein family (Hsp40) member B2)
- RNF167 (ring finger protein 167)

Decreased expression (99):
- 1060P11.3
- ACTN1 (actinin alpha 1)
- ADRB2 (adrenoceptor beta 2)
- ALDH1A3 (aldehyde dehydrogenase 1 family member A3)
- AMIGO2 (adhesion molecule with Ig like domain 2)
- AREG (amphiregulin)
- ARHGEF2 (Rho/Rac guanine nucleotide exchange factor 2)
- BCAR3 (BCAR3 adaptor protein, NSP family member)
- CA1 (carbonic anhydrase 1)
- CA2 (carbonic anhydrase 2)
- CCND1 (cyclin D1)
- CD55 (CD55 molecule (Cromer blood group))
- CDCA4 (cell division cycle associated 4)
- CEACAM6 (CEA cell adhesion molecule 6)
- CEMIP2 (cell migration inducing hyaluronidase 2)
- CLDN18 (claudin 18)
- CST7 (cystatin F)
- DKK1 (dickkopf Wnt signaling pathway inhibitor 1)
- DUSP4 (dual specificity phosphatase 4)
- DUSP5 (dual specificity phosphatase 5)
- DUSP6 (dual specificity phosphatase 6)
- ELK3 (ETS transcription factor ELK3)
- EMP1 (epithelial membrane protein 1)
- ENC1 (ectodermal-neural cortex 1)
- EPHA2 (EPH receptor A2)
- EREG (epiregulin)
- ETV1 (ETS variant transcription factor 1)
- ETV5 (ETS variant transcription factor 5)
- FAM3C (FAM3 metabolism regulating signaling molecule C)
- FOSL1 (FOS like 1, AP-1 transcription factor subunit)
- GAL (galanin and GMAP prepropeptide)
- GLRX (glutaredoxin)
- GPRC5A (G protein-coupled receptor class C group 5 member A)
- GSAP (gamma-secretase activating protein)
- HBEGF (heparin binding EGF like growth factor)
- HES1 (hes family bHLH transcription factor 1)
- HMGA2 (high mobility group AT-hook 2)
- HPCAL1 (hippocalcin like 1)
- IDO1 (indoleamine 2,3-dioxygenase 1)
- IER2 (immediate early response 2)
- IER3 (immediate early response 3)
- IGFBP3 (insulin like growth factor binding protein 3)
- INHBA (inhibin subunit beta A)
- ISG20 (interferon stimulated exonuclease gene 20)
- ITGB5 (integrin subunit beta 5)
- KCNN4 (potassium calcium-activated channel subfamily N member 4)
- KLF4 (KLF transcription factor 4)
- KRT23 (keratin 23)
- LDLR (low density lipoprotein receptor)
- LIF (LIF interleukin 6 family cytokine)
- MAFF (MAF bZIP transcription factor F)
- MALT1 (MALT1 paracaspase)
- MCL1 (MCL1 apoptosis regulator, BCL2 family member)
- MICAL2 (microtubule associated monooxygenase, calponin and LIM domain containing 2)
- MLPH (melanophilin)
- MT1G (metallothionein 1G)
- MT1H (metallothionein 1H)
- MT1X (metallothionein 1X)
- MT2A (metallothionein 2A)
- MTCL1 (microtubule crosslinking factor 1)
- MYC (MYC proto-oncogene, bHLH transcription factor)
- NET1 (neuroepithelial cell transforming 1)
- NNMT (nicotinamide N-methyltransferase)
- NOP2 (NOP2 nucleolar protein)
- NPAS2 (neuronal PAS domain protein 2)
- NR4A2 (nuclear receptor subfamily 4 group A member 2)
- NT5E (5'-nucleotidase ecto)
- NUAK1 (NUAK family kinase 1)
- P2RX5 (purinergic receptor P2X 5)
- PCSK1 (proprotein convertase subtilisin/kexin type 1)
- PHLDA1 (pleckstrin homology like domain family A member 1)
- PHLDA2 (pleckstrin homology like domain family A member 2)
- PLAT (plasminogen activator, tissue type)
- PLAU (plasminogen activator, urokinase)
- PLAUR (plasminogen activator, urokinase receptor)
- PLEK2 (pleckstrin 2)
- PMAIP1 (phorbol-12-myristate-13-acetate-induced protein 1)
- PMP22 (peripheral myelin protein 22)
- PTPN12 (protein tyrosine phosphatase non-receptor type 12)
- S100A2 (S100 calcium binding protein A2)
- SERPINI1 (serpin family I member 1)
- SH2B3 (SH2B adaptor protein 3)
- SLC2A1 (solute carrier family 2 member 1)
- SLC38A2 (solute carrier family 38 member 2)
- SLC39A8 (solute carrier family 39 member 8)
- SLCO4A1 (solute carrier organic anion transporter family member 4A1)
- SMURF2 (SMAD specific E3 ubiquitin protein ligase 2)
- SOX9 (SRY-box transcription factor 9)
- SPRED2 (sprouty related EVH1 domain containing 2)
- SPRY2 (sprouty RTK signaling antagonist 2)
- SPRY4 (sprouty RTK signaling antagonist 4)
- SST (somatostatin)
- STX1A (syntaxin 1A)
- TM4SF1 (transmembrane 4 L six family member 1)
- TMEM158 (transmembrane protein 158)
- TNFRSF21 (TNF receptor superfamily member 21)
- TSC22D1 (TSC22 domain family member 1)
- UAP1 (UDP-N-acetylglucosamine pyrophosphorylase 1)
- VEGFC (vascular endothelial growth factor C)
